Butylscopolammonium
Homo sapiens, Enrichr library LINCS L1000 Chem Pert Consensus Sigs

Set type: genes differentially expressed after treatment with a drug or compound
Resource: https://maayanlab.cloud/sigcom-lincs/#/Download

Up-regulated or higher (245):
ACACB, ACKR1, ADAM12, ADAMDEC1, ADGRL2, ADH1B, ADIPOQ, AIM2, ALCAM, ALDH1A3, ALDH3A1, ALOX5, ANXA1, APMAP, ARHGAP29, ARHGEF6, ARL4C, ASPH, ASPN, BASP1, BCL2L14, BID, BIRC3, C1S, C3,
CA2, CADPS2, CALB2, CALU, CAPZA1, CASK, CAV1, CCL13, CCL19, CCL5, CCL8, CCPG1, CCR5, CD2, CD36, CD3D, CDC7, CDK14, CFB, CFD, CHRDL1, CILP, CITED2, CKS2, CLIC2,
CLU, COCH, COL4A5, COL5A2, COX6A1, COX7B, CPA3, CPE, CRABP1, CREB5, CSAD, CSF2RB, CST3, CST7, CSTA, CTSC, CTSG, CXCL1, CXCL12, CXCL13, CXCL14, CXCL9, CYB5R4, DEFA4, DHCR24,
DHX29, DIPK1A, DPT, DPYSL3, DUT, ECHDC2, EED, EGFL6, ELK3, ENPP4, EPB41L3, EPHA3, EVI2A, EXOSC4, FABP4, FABP5, FAP, FCER1A, FCGR3B, FGF13, FGL1, FHL1, FPGS, FRZB, FSTL1,
FUT8, FYB1, G0S2, GALNT12, GALNT7, GFPT2, GJA1, GOLM1, GPR65, GPX1, GSAP, GULP1, GYG1, GZMA, GZMB, GZMH, GZMK, HHEX, HLA-DPB1, HNRNPH1, HS2ST1, HSD17B6, HSPB8, ICAM1, IDO1,
IFNGR1, IGF1, IKZF1, IL2RB, IL6, IL6ST, IL7R, ISOC1, ITGAE, ITM2A, JCHAIN, KCNAB1, KIAA0753, KLRB1, LMO4, LOXL1, LPAR1, LTF, LYZ, MAOA, MEOX1, MFAP4, MFAP5, MMP9, MOXD1,
MRPL22, MRPS16, MXRA5, MYBL1, MZT2A, NAT1, NCK1, NFIB, NME4, NOVA1, NPY1R, NR2F6, P2RY14, PALLD, PBX1, PCDH9, PDIA3, PIN1, PLA2G2A, PLAU, PLBD1, PLCB1, PLEK, PLIN1, PLOD2,
POLR2I, POU2AF1, PPP1R1A, PRKACB, PRKAR2B, PSD3, PSMA4, PSMB6, PTGER3, QSOX1, RARRES2, RBM3, RCN1, RGS1, RGS4, RPL26L1, RTN3, SDC2, SDC4, SEC61B, SEMA3G, SFRP1, SKP1, SLAMF7, SLC16A1,
SLC31A2, SLC35E3, SLC5A6, SLIT2, SNX7, SOAT1, SORBS3, SPARC, SPATS2, SPINK1, SPOCK1, SRPRB, SRPX, SRSF5, STEAP1, STOM, SYT1, TARP, TBC1D9, TCL1A, TENM1, TFPI2, THBS1, THBS4, TLR4,
TMEM126B, TMT1A, TNFAIP6, TNFAIP8, TNIP1, TPBG, TPSAB1, TPSB2, TRPM4, TRPS1, TUT7, TWIST1, TXNDC9, TYROBP, UBB, UCHL1, UQCR11, VCAN, VPS28, ZEB2

Down-regulated or lower (249):
ABCG1, ABLIM1, ACBD3, ACTN4, ADD3, AGT, AKR1C3, AKR7A2, ALDH1A1, ALDOB, ANXA4, AOC1, AQP3, AREG, ARG2, ARID1A, ASRGL1, ASXL2, ATF3, ATP1A1, BST2, C4BPA, CAPN2, CAPN3, CASP10,
CD55, CDC25B, CDC42EP3, CDH1, CEACAM1, CFI, CGA, CHN1, CNOT3, COG2, COL18A1, COL1A1, COL1A2, COL4A3, COPA, COPS7A, CRISP3, CSGALNACT1, CSTB, CUX1, CYP4B1, DAAM1, DACH1, DHRS2, DIRAS3,
DLK1, DLX5, DMBT1, DNM1L, DSP, DUSP11, EFNA1, EGR1, EGR3, EMX2, EPCAM, EPHX1, EZR, F2RL1, FBXL12, FBXO21, FGF9, FGFR3, FOLR1, FOSB, FOSL2, FOXL2, FXYD5, FZD10, FZD5,
GALNT3, GAS2, GMPR, HAMP, HEY1, HMGN3, HMOX1, HPCAL1, ID1, ID3, ID4, IER2, IER5, IFI44L, IFI6, IFITM1, IL6R, IMPA2, ISG15, ITGA6, ITPKB, ITPR3, IVNS1ABP, JUNB, JUND,
KCNN3, KIF1B, KLF10, KLF5, KLF6, KLHDC2, KLHDC8A, KLK10, KLK11, LAPTM4B, LBH, LEF1, LGALS3, LGR5, LMO2, LTBP2, LY6E, LYPD1, MAD1L1, MCL1, MET, MID1, MLANA, MMP10, MMP7,
MPZL2, MSLN, MTTP, MUC16, MX1, MXI1, MYC, MYH10, NARF, NAV2, NBPF10, NDNF, NDRG1, NEDD9, NFE2, NFKB2, NLRP2, NNT, NOTCH3, NPTX2, NR4A1, NR4A2, NR4A3, NSG1, NUSAP1,
OBSL1, OSBPL3, OVGP1, OXA1L, PARVB, PAWR, PCK1, PCSK1, PELI1, PERP, PFKM, PFKP, PHLDA2, PI4KA, PKM, PKP2, PLA2G1B, PLAT, PLK1, PLLP, PLP2, PLXND1, PODXL, POLG2, POR,
PPP1R15A, PROM1, PROS1, PRPF31, PRR7, PTPN3, PTTG1IP, QPCT, QPRT, RAB11FIP1, RAI14, RGCC, RHOBTB3, RIPK4, RNASET2, RNF19B, RUNX3, SCGB1A1, SCGB2A1, SEC14L1, SERPINB1, SERPINB5, SERTAD2, SETD5, SH3BP4,
SHB, SIK1, SLC27A2, SLC2A1, SLC3A1, SLC47A1, SLC6A14, SLPI, SMAD7, SMC1A, SNCAIP, SOBP, SORL1, SPEN, SPON1, SPRR3, SPRY1, SPRY4, SQLE, SRD5A1, SST, ST6GAL1, STXBP1, SUN1, TBL1X,
TBX2, TEAD4, TGFB1, TIMP2, TLN1, TNNC1, TOB1, TOX, TPM4, TPP1, TPPP3, TRIM29, TSPAN8, TTC3, UBQLN2, USP6NL, VNN1, WDR91, WT1, YME1L1, ZC3HAV1, ZFP36L2, ZNF331, ZNF586
